Influenza A_mouse_lung, 7 days post-infection_GSE57452_microbe:313
Mus musculus, Enrichr library Microbe Perturbations from GEO

Study: GSE57452
Set type: genes differentially expressed after infection
Resource: http://www.ncbi.nlm.nih.gov/geo/

Up-regulated or higher (363):
Gm2026, Arln, Atp5mj, Hpf1, Pclaf, Coxfa4l3, Actg1, AI607873, Aif1, Alg5, Anpep, Anxa4, Arg1, Arpc3, Arpc5, Atox1, Atp5f1e, Atp5if1, Atp5mc2, Atp5me, Atp5mf, Atp5mg, Atp5mk, Atp5pd, Atp5pf,
Atp8b4, AW112010, BC021614, Bcap29, Bcl2a1a, Bcl2a1c, Bcl2a1d, Birc5, Bola2, Bst2, C3, C3ar1, Casp1, Casp4, Ccl3, Ccl5, Ccl6, Ccna2, Ccnb1, Ccnb2, Ccr2, Ccr5, Ccrl2, Cd274, Cd28,
Cd3d, Cd3e, Cd3g, Cd48, Cd52, Cd63, Cd68, Cd8a, Cd8b1, Cdkn3, Cenpe, Cfb, Chil3, Ciao2a, Cks1b, Cks2, Cldn25, Clec12a, Clec4d, Clec4n, Clec7a, Clic1, Cmc2, Cnih4, Cops9,
Cox17, Cox4i1, Cox5a, Cox6b1, Cox6c, Cox7a2, Cox7b, Crip1, Cript, Csf3r, Csnk2b, Cst3, Cst7, Cstb, Ctla2a, Ctla4, Ctsb, Ctsc, Ctsd, Ctsh, Ctsk, Ctsl, Ctss, Ctsw, Ctsz,
Cxcl16, Cxcl2, Cxcl9, Cxcr2, Cxcr3, Cxcr6, Cyba, Dad1, Ddt, Dnajc15, Dynlt1a, Ebpl, Egr2, Eif1ax, Eif3m, Elob, Emg1, Epsti1, Etfb, Ezh2, Fabp5, Fau, Fcer1g, Fcgr4, Fgl2,
Fkbp2, Ftl1, Fuca2, Fxyd5, Gatm, Gbp11, Gbp2, Gbp4, Gbp7, Gdap10, Gla, Glrx, Gm10481, Gm10684, Zfp1003, Cstdc4, Gm6195, Rpl32l, Gng10, Golt1b, Lilrb4b, Gpnmb, Gpr171, Grina, Grn,
Gzmb, Gzmk, H1f5, H2ac7, H2az1, H2bc13, H2bc7, H2bc9, H3c10, H3c11, H3c3, H3c6, H4c1, H4c2, H4c4, H4c6, H4c9, Havcr2, Hcst, Hif1a, H2ac10, H2ac23, HIST1H2AP, H2bc23, H2ac19,
Hmgb2, Hmgn2, Hsd11b1, Icos, Id2, Ifi205, Ifi27l2a, Ifi30, Ifit3, Ifitm1, Ifng, Igbp1, Iigp1b, Il18r1, Il1b, Il1r2, Il1rn, Il2ra, IL1F9, Irgm2, Isg15, Isg20, Jaml, Kif15, Klrc1,
Klrd1, Kpna2, Lag3, Lamp2, Leprotl1, Lgals1, Lgals3, Lgals3bp, Lgmn, Lilrb4a, Litaf, Lmnb1, LOC100038947, Lsm3, Lsm5, Ly6c1, Ly6a, Lyz2, Malsu1, Mfsd1, Micos10, Mif, Mindy3, Mir682, Mki67,
Mmp12, Mmp8, Ifi211, Mpeg1, Mrpl41, Mrps21, Ms4a4b, Ms4a6b, Ms4a6d, Ms4a7, Myo1f, Nabp2, Naca, Nampt, Ncapg, Ndufa1, Ndufa2, Ndufb6, Ndufb7, Ndufb9, Ndufc2, Ndufs4, Nkg7, Nme2, Ear2,
Nsmce2, Ostc, Ostf1, Pdcd10, Pfdn5, Pgk1, Pglyrp1, Plaat3, Plac8, Plbd1, Plk1, Pnp2, Pomp, Ppih, Ppt1, Prdx1, Prpf38a, Prps1, Prr11, Psma1, Psma2, Psma3, Psma4, Psma5, Psma6,
Psma7, Psmb4, Psmb5, Psmb6, Psmb7, Psmb8, Psmb9, Psmd10, Psme2, Ptgs2, Ptpn22, Pycard, Rab27a, Rbm3, Retnlg, Rgs1, Rgs16, Snord3a, Rpa3, Rpl17, Rpl24, Rpl34-ps1, Rpl41, Rpl9, Rps10,
Rps12, Rps24, Rps27l, Rrm2, Rtp4, S100a10, S100a11, S100a4, S100a6, S100a8, S100a9, Sar1b, Sec11a, Sec61g, Sh2d1a, Slamf7, Slc25a4, Slc25a5, Slfn1, Slfn2, Smc2, Snrpd1, Snrpe, Soat1, Spcs1,
Srgn, Ssr2, Ssr3, Ssr4, Stat1, Stk39, Stmn1, Sugt1, Tacc3, Taf10, Tbca, Tfec, Tgfbi, Tgtp1, Thoc7, Thy1, Tigit, Timm23, Tmbim4, Tmed2, Tmem50a, Tnfrsf18, Tomm20, Tomm7, Tra2b,
Trav12-2, Trim30a, Ttc39b, Tuba1b, Txn1, Txndc17, Ube2c, Ubl5, Uqcrh, Vps29, Wfdc17, Xcl1, Zbp1

Down-regulated or lower (237):
Hpgd, Dctn5, Set, Rgs2, Alox15, Rag1, Syk, Bcl11a, Anp32a, Scgb3a1, Clca1, Aldh1a1, Ms4a1, Cd79a, Cav1, Tcf7, Tuba1a, Sparc, Wfdc2, Cd81, Rpl23, Rn18s, Mef2c, Serinc3, Igkv1-135,
Adgre5, Cyp2f2, Reg3g, Iglc3, Chd2, Lamtor2, Cd24a, Tsc22d3, Snrnp70, Kbtbd11, Bank1, Pou2af1, Frat2, Ralgps2, Hsp90aa1, Cd37, Npm1, Strbp, Rpl8, Fbl, Sesn1, Clk1, Zfp36, Tpt1, Myc,
AY036118, Shisa5, Cbr2, Rbm39, Fcer2a, Pabpc1, Hnrnpf, H2-DMb2, Nxf1, Cd93, Fchsd2, Ets1, Trp53, Tmem39a, Ppp1r15a, Cd79b, Med13, Cd2ap, Eef2, Msn, Srsf5, Rasgrp1, Mark2, Myadm, Sh3bp5,
Gm15466, Stk10, Snora44, Tubb2a, Chp1, Rbm25, Ube2j1, Ddx5, Jun, Satb1, Hnrnpul2, Bpifb1, Gstm1, Lsp1, Rps15, Foxn3, Zfp36l1, Atp1b1, Dgkd, S1pr1, Bpifa1, Rpl4, Plcg2, Snora5c, Snord49b,
Cxcl13, Akap8, Gatad2b, Cavin2, Macf1, Plk2, Ezr, Ltb, Kmt2d, mt-Co2, Anp32b, Ogfrl1, Vezf1, Tesk1, Sell, Rhob, Nop53, Prg4, Snord82, LOC433053, Sfpq, Igkv6-23, Sftpc, Dgka, Lyve1,
Scgb1a1, Spop, Bhlhe41, Tmem243, Hnrnph1, Hba-a1, Ripor2, Cd74, Cyb561a3, Bclaf1, Retnla, Chtf8, Rasgrp2, Sptbn1, Psme3, Rhoa, Dnajc7, Foxp1, Hnrnpu, H2-Ob, Mir703, Thbd, Add3, St6gal1, Dusp10,
Mcl1, Pdrg1, Fn1, Ccr7, Akt3, Arf3, Smurf2, Fli1, Hsph1, Ngp, Calcrl, Hnrnpd, Rbm17, Ei24, Il6st, Cd19, Chd4, Igha, Cdh5, Pax5, Hspd1, Cxcr4, Ccm2, Fam50a, Eif4g2,
Bcl2, Cd36, Ccnd2, Klf2, Jak1, Cgnl1, Ikzf1, Rs5-8s1, Mir207, Epas1, Fkbp4, Swap70, Hey1, Chd3, Fcmr, Nol8, Ik, Lef1, Acbd3, Malat1, Slc25a37, Atp6-ps, Txnip, Ywhaz, Hsp90ab1,
Tmod3, Hbb-b1, Ddx6, Fmo1, Rrs1, Sftpa1, Fam3c, Samd9l, Ptp4a3, Syf2, Hnrnph3, Scd1, Dnaja1, Itga6, Tnfrsf13c, Stip1, Aldh2, Hbb-bt, Arhgef1, Serbp1, Lbh, Idh3g, Rbm5, Fosb, Scgb3a2,
Atic, Ighv1-72, Bmpr2, Cd22, Ear1, Pdcd4, Scarna17, Ebf1, Cd55, Eif5, Map3k1, Mtss1
